Gene set: Ropivacaine (hydrochloride monohydrate)_HepG2/C3A
Species: Homo sapiens
Database: Harmonizome dataset Tahoe Therapeutics Tahoe 100M Perturbation Atlas
Description: Ropivacaine (hydrochloride monohydrate) perturbation in HepG2/C3A cell line (Tahoe Therapeutics)
Set type: drug perturbation
Association: gene-drug perturbation associations by differential expression of gene following drug perturbation
Measurement: gene expression by RNA-seq

Increased expression (100):
RPS27A, ENO1, UBC, PLCB1, HSP90AB1, SPTBN1, GBE1, SVIL, EEF2, AKAP12, SAMD4A, IGFBP1, HIVEP2, HSP90B1, FNDC3B, PLOD2, AGAP1, ATXN1, TNS1, ITGA2, HSPA5, APLP2, NPM1, SMAD3, MCL1,
NEDD9, TF, HSPA9, GCLC, MBNL2, PCBP2, SYNE1, CANX, RPL23, DNAH17, FAM107B, MYO6, ANKRD11, CRIM1, EIF3A, ERN1, VMP1, FOXP1, RPL3, TCIM, DNAJC5, RUNX1, SORL1, PAWR, HSPD1,
EIF4B, CCNY, TBL1XR1, GFPT1, FLNB, ARFGEF3, UBR4, ABTB2, ZEB1, RPS12, CTNNA1, JUN, EIF4G3, EIF4A2, RPL37A, EEF1A1, RERE, TBC1D22A, SFPQ, HNRNPU, INSIG2, ASPH, TBC1D8, KYNU, CSGALNACT2,
P4HA1, PTP4A1, TNFAIP3, LOC112694756, DUSP16, CAMTA1, AFDN, DOCK5, SPDYA, DIAPH1, SOD2, YME1L1, JAK1, GK, GOLGA4, HSPA8, IMMP2L, TPM3, ARB2A, MTHFD1L, N4BP2L2, HOOK2, SRRM2, FAM13A, RALGAPA2

Decreased expression (100):
IGF2, SERPINA1, MT2A, APOA2, SERPINE1, APOB, GPC3, TPT1, TIMP1, ACSL4, TRIM26, C3, RPL11, SERPINA3, PTCHD4, FBF1, TM4SF1, STAT1, A2M, RPL35A, RPS21, GNAS, ANKRD1, FTL, ATP1A4,
ZBTB20, TFPI, HMGA1, FRMD5, VCL, LYZ, EGR1, UBE2D2, CST3, ISG15, ITIH2, KPNB1, TMEM123, RPLP1, STAU1, SP100, APOA1, RNF213, TGFBI, RPL34, SCN9A, CAMK2N1, GPC6, PLA2G2A, IFI27,
TMSB10, RPLP0, HMGA2, NUCKS1, ITPR2, IFI6, APOE, PEBP1, H1-0, PTBP3, MARCKS, APOH, MIDN, KRT18, PEG10, MT1X, LRMDA, SLC20A2, RPS24, PFN1, NPAS2, METTL9, PSMA7, SOX5, TAX1BP1,
CDK6, YWHAB, IFIH1, DDX5, ITGA1, CCND1, AGXT, RPS19, CKAP4, VPS54, IFITM2, TPM4, MYL12A, AMBP, MAN1A1, S100A9, IFITM1, EML4, CALM2, SLC16A3, ITGAV, ZFP36L1, TPI1, ABCA1, ACSS3
